Organism: Homo sapiens
Source: Harmonizome dataset Tahoe Therapeutics Tahoe 100M Perturbation Atlas
Set type: drug perturbation
Association: gene-drug perturbation associations by differential expression of gene following drug perturbation
Measurement: gene expression by RNA-seq

Increased expression (100):
COL6A3, SERPINE1, NAMPT, HSPA5, MYOF, FTL, EEF2, NKD1, ASPH, HSP90AB1, AKAP9, ITGA6, S100A6, PNISR, PKM, MYH9, TMSB4X, TMSB10, ANKRD11, RPL12, CALR, COL4A2, SREK1, SLC6A6, MATR3,
FNBP1L, DENND4A, YWHAZ, EZR, PABPC1, AVL9, BHLHE40, HAPSTR1, ENO1, ATP1B1, PJA2, SREBF2, RSRC2, DLG1, MORC3, RPS6, ATP13A3, ITGB1, RPS17, SDC4, TENT2, STK4, DDIT4, SCD, HNRNPA1,
B4GALT5, CD63, RPS3, CD47, RPL26, ACBD3, MAP2K1, UQCRC2, KMT2C, PRPF39, IWS1, PPP1R15A, RPS6KC1, PTPN1, TPR, ESF1, DYNC1LI2, SFTPA2, XRN1, RAB1A, UBE2H, RPLP0, SUPT5H, PRRC2C, FBXO7,
SMAD3, GDNF, TMEM41B, GNAI3, FAF2, TMED2, TFG, RPS2, VMP1, CDC73, TRA2A, PLOD2, THSD4, UBA6, BCL2L1, TTC17, GARS1, CTSB, UHMK1, ARFGEF2, HIF1A, NR6A1, AP1G1, SERINC1, ITCH

Decreased expression (100):
IGFBP3, GAPDH, TGFBI, FN1, HLA-B, TIMP3, VCL, CALD1, EXT1, GLIS3, VIM, CXCL8, ZC3HAV1, COL1A1, AHNAK, HMGA2, IL6, PDLIM5, SEMA5A, IL6ST, MAP4K4, ZSWIM6, PSD3, POTEF, TMEM158,
CDH13, AGAP1, HLA-C, IGFBP7, MT2A, SERPINE2, ERRFI1, SLC4A7, DPYD, RBMS3, LIMS1, PDIA3, VEGFC, SLC39A14, MYO1E, NAV1, TTC3, AKT3, HLA-A, HIP1, CDK6, PRELID2, EGFR, SEPTIN7, ITGAV,
SEMA3A, F3, FBXL7, FNIP1, DNAH11, TNS3, UBC, COL6A1, SRPK2, SOD2, B2M, ANLN, STC1, CCNI, ARID5B, IMMP2L, DCBLD2, AHR, SPARC, RUNX1, PTPN12, FNDC3B, MACF1, ACTG1, P4HA2,
FRMD4A, LOX, GNB1, STK17A, RASAL2, CALU, P4HB, SLC41A2, ITGA2, CLIC4, HIPK2, SMURF2, TOP2A, UBR3, SSBP2, MED13L, ZBTB20, RHEB, ITPR1, SUGCT, IQGAP1, CCDC88A, LOC112694756, RRBP1, KAZN

Gene list: Mozavaptan_SW 1088
Mozavaptan perturbation in SW 1088 cell line (Tahoe Therapeutics)
